Diaminoquinazoline
Homo sapiens, Enrichr library LINCS L1000 Chem Pert Consensus Sigs

Set type: genes differentially expressed after treatment with a drug or compound
Resource: https://maayanlab.cloud/sigcom-lincs/#/Download

Up-regulated or higher (241):
ABCA8, ABCB4, ABL1, ACAT1, ACAT2, ACSM3, ADGRA3, ADH1B, ADH1C, ADIRF, AHNAK, AKAP8, AKAP8L, AKR1C1, AKR1C2, AKR7A3, AMMECR1, ANKLE2, ANKRD12, ARHGAP12, ASS1, ATF4, ATG3, ATP9A, BAG3,
BCHE, BEX3, BID, BPIFA1, BST2, C1R, C1RL, C7, C9, CBS, CCNL2, CD52, CD9, CDC25B, CDC42SE1, CDKN1A, CDV3, CEACAM7, CEBPB, CEMIP, CEMIP2, CHFR, CHORDC1, CLCA1, CLEC2B,
COL4A5, COL6A2, COLGALT1, CPB2, CREBBP, CRHBP, CRLF1, CRP, CST3, CTH, CXCL12, DCLK1, DCN, DDIT3, DDIT4, DDX39A, DDX3Y, DHCR24, DLD, DNAJA1, DNAJA3, DNAJB1, DNAJC12, DNAJC7, DNASE1L3,
DSE, DUSP3, EHBP1L1, EIF1AY, EIF4A1, EIF4EBP1, EIF5, EIF5A, ELK3, ENO3, ERP29, ETNPPL, F9, FAM13B, FAM171A1, FASN, FCMR, FGL1, FKBP11, FLRT3, FN1, FUS, GAL, GEM, GNAI1,
GNG11, GOLT1B, GPX1, GSE1, GYPC, HAUS2, HMBOX1, HMOX1, HSPA6, HSPA8, HSPD1, ID1, IDI1, IFNGR1, IGF1, IL7R, INSIG1, INTS6, IRF8, ISG15, JCHAIN, JMJD6, JPT1, KDM5D, KIAA0753,
KLF6, KRAS, KRT19, LAMA3, LGALS1, LPIN1, LTB, LTBR, LYVE1, MAFB, MARCKS, MAVS, MB, MCL1, MED13L, MICAL2, MLPH, MMP13, MPDZ, MPO, MT1E, MTHFD2, MTMR9, MYL1, MYO1B,
NAT1, NAT2, NBL1, NBPF10, NFATC2IP, NKTR, NNMT, NOTCH2NLA, NPRL2, NRGN, NRIP1, NUP58, NUP85, NVL, OLFM1, OSER1, PCLO, PIP5K1A, PNPLA3, PON1, POPDC3, PPIF, PRKACB, PRKAR2B, PSAP,
PTCD2, PTS, PTX3, PWP1, RAD23B, RAP2A, RARRES2, RBM39, RBM5, RBP1, RNF167, RPL10, RPS4Y1, RUFY2, SCAF4, SCG5, SCML1, SCN3B, SELENBP1, SEMA3C, SEMA4C, SERPINA3, SERPINA7, SERPINF1, SERPINH1,
SFPQ, SH2B3, SIK1, SLC20A1, SLC30A1, SLC38A1, SLC38A2, SLC43A3, SPINK1, SQSTM1, SS18L1, SSX2IP, STAB1, STIP1, STMN2, STX1A, SYT1, TBX3, TFPI, TGFBI, TGFBR2, THBS1, THBS2, THEMIS2, TMED9,
TMEM97, TOX3, TTC19, TTN, TXNDC9, U2AF1, UGT2B15, UGT2B4, USP9Y, WDR37, WT1, XBP1, ZCCHC24, ZNF160, ZNF207, ZW10

Down-regulated or lower (248):
A2M, ABCG1, ABLIM1, ACOT13, ACSL1, ACTA2, ADAT1, AFP, AGAP1, AGL, AGT, AHCY, AHNAK2, ALDH1A1, ALDH5A1, ALOX5, ALOX5AP, ANAPC13, ANXA3, AP5M1, ARHGDIB, ARMC1, ATP6V0E2, ATP6V1D, BBOX1,
BHLHE41, BPGM, BRD7, C5AR1, CA12, CALB2, CALR, CANT1, CAT, CAV2, CBX1, CCN1, CCN2, CD38, CDA, CEACAM1, CEP55, CES3, CFAP20, CHI3L1, CHI3L2, CHMP2A, CHST2, CITED1, CLEC5A,
CLIC3, CLU, CNDP2, CNN1, COBL, COCH, COL4A3, CRISP3, CRYAB, CSGALNACT1, CSRP2, CTSV, CTSZ, CX3CL1, CXCL5, CYFIP2, CYP26B1, CYP4F3, DGAT1, DGCR2, DMD, DOCK9, DRC9, EIF2S3, ELF5,
ELMO1, ELP1, ENTPD1, EPHA3, EXT2, F5, FABP6, FABP7, FBXL5, FCGR2A, FGF9, FGFR3, FOLR1, FOXE1, FTO, GALC, GALNT12, GATM, GLRX, GNG12, GPX3, GRIA2, GRK5, GSDME, HDDC2,
HMG20B, HOPX, HOXB7, IFT57, IGF2BP3, IL17RB, IMPA2, INAVA, INHBB, INPP5F, IQGAP2, ITGA6, ITM2A, KANK1, KCNJ15, KCNJ16, KLHDC2, KRT15, KRT23, KRT7, LBH, LEF1, LTF, MAD2L1, MAGEA12,
MAGEA3, MAGEA6, MANSC1, MARCKSL1, MEOX2, MET, MFAP3L, MGAM, MGP, MMP12, MPPED2, MSH6, MYCBP, MYO6, MYOF, NDRG1, NDRG3, NEDD9, NEK2, NFKBIB, NOTCH3, NQO2, NTS, OSBPL3, OXTR,
PALM, PCNA, PCOLCE2, PDE8B, PDZK1, PEPD, PERP, PFKP, PFN2, PGAM1, PGAP2, PKP4, PLAAT1, PLAAT3, PLBD1, PLPP3, PNMA1, PODXL, POLR2I, POP5, POSTN, POU4F1, PPFIBP2, PPT1, PRAME,
PROM1, PTDSS1, PUF60, QPCT, RAB11A, RBBP8, RBM34, RBM8A, RBPMS, RCAN1, RFC5, RGS5, RNF128, RNF13, RNF141, RNF19B, RPA1, RPL36AL, RRAGD, RRS1, RUVBL2, S100A12, S100P, SACM1L, SALL1,
SAMM50, SCD5, SCGB1D2, SCGB2A1, SCGB2A2, SEMA4D, SERPINA1, SERPINB5, SFRP1, SKAP2, SLC1A1, SLC7A7, SLC7A9, SLPI, SMC1A, SNX10, SORL1, SPARCL1, SPINT2, STC1, STK26, SUB1, SUV39H1, TACSTD2, TAX1BP1,
TBC1D1, TBX2, TECPR2, TGFA, TIMM9, TIMP4, TMEM147, TMEM158, TMEM50A, TNFAIP6, TNFSF10, TPPP3, TRAPPC3, TRIB2, TRIM29, UBA2, UGT8, VAT1, VPS28, VWF, WEE1, ZNF580, ZNF586
